Fvb Nj Polyadenylated Rna GSE55792 1
Mus musculus, Enrichr library RNAseq Automatic GEO Signatures Mouse

Study: GSE55792
Set type: genes differentially expressed between conditions of a GEO RNA-seq study

Up-regulated or higher (249):
Dennd4b, Ankrd23, Art3, Coq5, Fkbp4, Bdh1, Cand2, Mb, Immt, Etfdh, Hspb7, Atp5f1b, Myo18b, Cluh, Adprhl1, Got1, Ogdh, Fam174b, Ndufb8, Rcan2, Srl, Ndufv1, Mtfp1, Fsd2, Pln,
Adcy5, Ryr2, Cd36, Acacb, Bltp2, Cacna1c, Cmya5, Lpl, Tmtc1, Ndufa5, Fem1a, Adss1, Plin4, Acsl1, Myom1, Vegfb, Sdha, Ablim1, Mpc1, Des, Ank1, Obscn, Acadl, Sbk1, Lmo7,
Usp2, Lpin1, Uqcrfs1, Itga7, Atp1b1, Art1, Slc25a11, Acadm, Slc27a1, Txlnb, Pptc7, Clic5, Pgm5, Fabp3, Tmem94, Acss1, Pygm, Csrp3, Smyd1, Tmod1, Aco2, Gpr146, Lmod2, Mfn2, Egln1,
Ckmt2, Bzw2, Coq8a, Coq9, Ckm, Uqcrc1, Mypn, Myoz2, Actc1, Echs1, Got2, Nppb, Fitm2, Acat1, Plekha6, Mybpc3, Tnnc1, Ivd, Ndufb11, Pfkm, Synpo2l, Myom2, Myl2, Slc12a7, Cox7a1,
Tpm1, Ldhb, Gm10053, Idh3a, Acaa2, Mdh2, Lrtm1, Cox8b, Clip4, Bckdha, Svil, Perm1, Fbxo40, Myh14, Lama5, Hk2, Idh3g, Actn2, Dele1, Mylk3, Eef1a2, Atp2a2, Ndufb10, Mdh1, Atp1a2,
Atp5pd, Ppp2r3a, Myh6, Myl3, Ralgapa2, Ldb3, Scn5a, Kcnk3, Mfn1, Fndc5, Gpc1, Dgat2, Tmem38a, S100a1, Hspb6, Fxyd1, Mpc2, Ndufa9, Atp5mc1, Ank, Pdk2, Sptb, Slc4a3, Fastk, Ivns1abp,
Ttn, Myh7, Tmem201, Herpud1, Ndufs6, Atp5f1a, Xirp2, Rbm24, Cox4i1, Sh3bgr, Cyc1, Cpt1b, Ppif, Ndufs7, Ndufa10, Slc2a4, Usp13, Ehd4, Sod2, Cdh13, Tnni3, Uqcr11, Fh1, Ndufb5, Casq2,
Crat, Ndufs1, Slc25a4, Suclg1, Alpk2, Sord, Eno3, Alpk3, Slc16a1, Pink1, Oxct1, Inpp5a, Tnnt2, Tuba4a, Nipsnap2, Pnpla2, Ndufs2, Trim72, Mgst3, Asb2, Sgca, Eci1, Hadhb, Cox6c, Idh2,
Phyh, Gatd3a, Mtus2, Rilpl1, Cpt2, Chchd10, Cox6a2, Limch1, Sdhb, Tcap, Hrc, Ndufs3, Ndufv3, Etfa, Rbm20, Tuba8, Idh3b, Ndufb9, Fhod3, Cox7c, Acta1, Chchd3, Acadvl, Gja1, Fhl2,
Sdhc, Hadha, Popdc2, Dlst, Kcnip2, Atp5f1c, Pygb, Coq10a, Atp5pb, Atp5po, Clu, Nrap, Slc25a34, Atp5mc3, mt-Co1, Dsp, Cs, Pde4dip, Pgam2, Ech1, Ndrg2, Bcam, Ndufv2, Myzap

Down-regulated or lower (250):
Cttn, Bmp1, Ccl2, Maoa, Marcksl1, Adamts5, Ngf, Sparc, Ccnd2, Ptx3, Rcn3, Pdpn, Lrp1, P3h3, Dbn1, Chpf2, Sh3bgrl3, Cyb5r3, Serpinb9b, Icam1, Inf2, Fam114a1, Col8a1, H2-T10, Serpina3i,
Cfl1, Litaf, Ccl7, Ctsz, LHFP, Tubb5, C3, Sipa1l1, Eno1, Epb41l3, Tuba1a, Serping1, Txndc5, Tagln2, Timp1, Myl9, Cemip, Pdgfra, Serpina3n, Tmem176b, Cnn3, Timp2, Cnn2, Arpc1b, Lasp1,
Tubb6, Svep1, Prelp, Coro1c, Myof, Cnot12, Thbs1, Tmem176a, Bgn, Ecm1, Col6a1, Golim4, Ppp1r18, Loxl3, Qsox1, Arhgap1, Scpep1, Cald1, Aebp1, Farp1, Flna, Prss23, Axl, Lcn2, Unc5b,
Praf2, Lima1, Myl6, Lgals9, Emilin1, Serpina3h, Thbs2, Nid1, Zc3h12a, Lgals1, Anxa2, Kirrel1, Col5a2, Phgdh, Ifi27, Fbln5, Cxcl5, Sdc1, Fstl1, Map6, Rnd1, Cd44, Septin11, Fat1, S100a6,
Osbpl5, Serpine2, Col16a1, Pabpc1, Eef1a1, Adam9, Tpm4, Clip3, Flnb, Csf1, S100a4, Dpysl3, Cep170b, Tubb2b, Ptk7, Fads1, Anxa3, Tpm2, Col3a1, Ass1, Tns3, Ptgis, Dap, Peak1, Shisa5,
Kif1a, Cndp2, S100a10, Loxl1, Antxr1, Ston1, Npc2, Prelid1, Fbn1, Carhsp1, Fn1, Fbln2, Scel, Tnc, Epb41l2, Phlda3, Igfbp7, Rtn4, Nectin1, Tagln, Thy1, Slc39a6, Cstb, S100a11, Col1a1,
Adm, Acta2, Tceal9, Piezo1, Fkbp10, Tmsb10, Actg1, Actn1, Mfap5, Clic1, Lgals3bp, Pdlim2, Plekho2, Lox, Ptbp1, Ahnak2, Frzb, Parva, Loxl2, Cpt1c, Tnfrsf1a, Ltbp2, Map1a, Ddr2, Efemp2,
Col5a1, Lrrc32, Vat1, Bmp4, Fscn1, Serpine1, Vim, 9930111J21Rik2, Fgd3, Cpne2, Slco2a1, Ephx1, Hsd11b1, Arhgdib, Tpm3, Mmp2, Mxra8, Igfbp2, Vgll3, Sulf1, Rnase4, Esd, Fgfr1, Col1a2, Rasa3,
AC149090.1, Csrp1, Inhba, Cyp1b1, Aldh1a1, Serpinf1, Ccdc80, Actb, Saa3, Mmp14, Capn2, Dcbld2, Myh9, Capg, Adamts2, Zyx, Plxdc2, Gpnmb, Serpinb6a, Igsf8, Tubb2a, C1ra, Nbl1, Siglecg, Niban2,
Anxa1, Npdc1, Ccn5, Smoc1, Gba1, Cap1, Tsku, Asap1, Il4ra, Cercam, Gm42674, Bax, Kctd10, Dlg5, Sfxn3, Ccnd1, Itpripl2, Emp3, Zmat3, Akr1b8, Pcolce, Ugdh, Pgrmc1, Epha2, Mrc2
